BRD-K25906698_-666_A375_6.0_h_10.0_um
Homo sapiens, Harmonizome dataset LINCS L1000 CMAP Signatures of Differentially Expressed Genes for Small Molecules

Set type: small molecule perturbation
Association: gene-small molecule associations by differential expression of gene following small molecule perturbation
Measurement: gene expression by L1000 assay

Increased expression (33):
CCDC86, CRIM1, IGHM, SULF1, PTGS1, NOX4, BMP4, ACP3, STS, MAP3K5, ANXA4, GATA3, ADM, ALOX5, FTH1, PTK2, CAMK2N1, EFEMP1, COL4A5, KRT23, S100A8, IL13RA1, SGK1, TPM2, CITED2,
RARRES1, SLC7A7, CD9, DPYD, CASP10, 1060P11.3, ST6GALNAC5, GABRE

Decreased expression (8):
UGCG TSPAN3 POLG2 CYTL1 EIF5A CCND1 TNC NEFL
